# Sildenafil-2.5 mg/kg in Water-Rat-Liver-3d

Organism: Rattus norvegicus
Source: Enrichr library DrugMatrix
Set type: genes differentially expressed in rat or human cells and tissues after a compound
Resource: https://ntp.niehs.nih.gov/drugmatrix/

Up-regulated or higher (316):
A2m Aadac Abcb10 Abhd8 Acaa2 Acadvl Acly Acox1 Acox2 Acsl4 Acta2 Acy1 Adi1 Adra1b Adra2b Adtrp Afg3l2 Ahcy Akr1c14 Alad Alb Aldh3a2 Anapc11 Ang Apoa1
Apoa2 Apoe Arl6ip5 As3mt Aspg Atp5f1a Atp5mc3 Atp5po Atp6v1c1 Atp6v1h Babam2 Bag3 Bcap31 Bckdhb Bri3 Bud31 C13h1orf115 C18h18orf32 C1qa C1qc C3 C4bpb C9 Ca3 Cbs
Cd74 Cdc50a Cdh1 Cdv3l1 CES5 Churc1 Ciao2a Cisd1 Clk4 Cmbl Cmc1 Cmpk1 Col18a1 Comt Cops9 Cox7b Cpq Cpt1a Cstb Ctsl Cul3 Cxcl9 Cyp1a2 Cyp2a2 Cyp2c11
Cyp2c6 Cyp2e1 Cyp3a18 Cyp51 Dcxr Depp1 Dhtkd1 Dlc1 Dmac1 Dnajc15 Uox Dnpep Dpys Dram2 Dsp Eef1b2 Eif2s1 Eif3g Eif4e Emc2 Ephx2 Erlin1 Esd Ethe1 Fabp1
Fam111a Fasn Fcna Fmo5 Ftcd G6pc1 Gabrb3 Gadd45gip1 Gbe1 Gc Gcgr Gdpd1 Ghr Gk Glul Gnmt Got2 Gpnmb Grhpr Gsr Gsta2 Gsta3 Gstt3 Hadh Hao2
Hnrnpm Hrk Hsd17b6 Hsd3b7 Hspa8 Hspb8 Hspe1 Icam1 Igfbp2 Inmt Isca2 Itih4 Kdm5b Khk Klkb1 Kmo Lage3 Lamp1 Lmbrd1 LOC679725 Lrp1 Ltap1 Ltbp4 Luc7l2 Lyrm1
Manf Maob Map2k5 Mccc1 Med21 Mgat4b Mgmt Mgst1 Minpp1 Mmp14 Mrpl11 Mrpl15 Mrps33 Mrps7 Msmo1 Mtarc1 Mtarc2 Mtch2 Naxd Ncln Ndufa5 Ndufb11 Ndufv2 Nedd8 Nfe2l2
Nit2 Nlrp6 Nnt Npc2 Nr1h3 Nr1h4 Nrep Oaf Optn Omd Orm1 Osbpl9 Pacc1 Pacsin2 Papss2 Pbld1 Pcbp1 Pccb Pdcd6ip Pfdn1 Pfdn5 Pfkfb1 Phpt1 Pigr Pkdcc Pklr
Pla2g4a Plac8 Pmpca Polg2 Ppa1 Ppcs Ppp1ca Ppp1r3c Prdx2 Prdx4 Psma2 Psma5 Psmb3 Psmb4 Psmb7 Psmd9 Ptpn11 Pts Puf60 Pxmp2 Pyroxd2 Rab5if Rbbp6 Rbbp7 Rbis
Rbks Rbp1 Rcl1 Rdh7 Rere RGD1309362 RGD1564906 RGD1565889 Rida Rmnd5a Rnase4 Rnasel Rnaset2 Rpl23 Rpl32 Rps11 Rps17 Rps19 Rps20 Rps3a Rps6 Rps8 Rpsa RT1-Da S100a16
Samm50 Sar1b Sdhb Sdhd Sec63 Selenbp1 Selenof Selenoh Selenop Selenow Serpina10 Serpina11 Serpina3c Serpina3n Serpind1 Serping1 Shmt2 Slc16a1 Slc22a18 Slc25a10 Slc2a2 Slc34a2 Slc37a4 Slc38a3 Snw1
Srsf5 Stac3 Stat3 Stau1 Sult1a1 Tbca Tcp1 Tgoln2 Thada Timm10 Tm4sf4 Tmem126a Tmem14c Tmem183a Tmem256 Tmt1a Tns1 Tram1 Trappc1 Tsc22d1 Ttc13 Tubb4b Txn1 Tyrobp Ube2l6
Ubl3 Ugp2 Ugt2b15 Upb1 Urah Usp38 Uxt Vdac2 Vmp1 Washc3 Xpo1 Yrdc Ywhah Zfand6 Zfp36l1

Down-regulated or lower (284):
Banf1, Rab11a, Smim14, C2, Tmem50a, Hmga2, Mrpl17, G0s2, Furin, Os9, Slc25a20, Amacr, Vegfa, Fgb, Ndufs7, Pttg1ip, Gucy1b2, Rps10, Rack1, Nipsnap3a, Eif3h, Uso1, Tmed9, Hypk, Mdh2,
Haao, Ebp, RGD1561181, Rpl10, Fech, Ebpl, Grpel1, Ephx1, Hrg, Bcas2, Dus1l, Etf1, Mrps23, Prdx1, Ppp1r14a, Enpp3, Exosc4, Uqcrc2, Pah, Fahd2a, Apoa5, Eif4g2, Cdip1, Psmg1, Otc,
Aldh6a1, Gadd45a, Dnase1l3, Ndufb10, Taldo1, Mbl1, Mag, Plg, Stmp1, Acsl3, Asgr2, Pdia4, Paxx, Gstm1, Cyp3a23-3a1, Glmp, Tspan12, Sub1, Trap1, Xylb, Dstn, Slc10a1, Cp, Tacr1, Nsdhl,
Sc5d, Pgk1, Tsku, Msrb1, Tnfsf12, Aox1, LOC120101643, Gclm, Zfhx4, Mmp2, Ghdc, Akr1a1, Gck, Tmbim6, Copz2, HSD3B, Acyp1, Cth, C1qbp, Slc25a25, Pcyt1a, Micos10, Pecr, Rpl6, Dio1,
Cpb2, Rpl39, Eef2, Glyatl2, Ufsp2, Slpi, Psme2, Cycs, Spp2, Tmem205, Sert1, Ivd, Acadl, Sdf4, Erp29, Cpn1, Fbxo9, Nedd4, Gfm1, Eci3, Tpt1, Acsl1, Smpd1, Cd14, Lamtor2,
Med20, Csad, Trip12, Gchfr, Rnf128, Numb, Cuta, Mpc1, Aif1, Copz1, Inhbe, Fcgrt, Dab2ip, Fkbp1a, Vkorc1, Rpl12, Pck1, Vps25, Mif, Timm23, Cideb, Ndfip1, Ccs, Avpr1a, Cavin3,
Prph, Gnb1, Slc25a30, Tmed2, Lcat, Apcs, Prelid1, Cyp2f4, Itpa, Shfl, Rnf10, Acaa1b, Retsat, UGT1A6, Cyb5a, Id3, Lrpprc, Adora3, Gjb1, Irak1, Abcb11, Gda, Pdia5, Ube2b, Proc,
Sqor, Vps51, Osgin1, Hacl1, Ei24, Ndufaf8, Fabp7, Ppp4r3a, Cdo1, Gne, Slc25a3, Fth1, Dhrs1, Fads2, Eif2s2, Sephs2, Cfl1, Tmem223, Use1, Hsd17b2, Pon2, Hpn, LOC120102456, Vtn, Ndufa3,
Azgp1, Serpina3m, Psme1, Pnrc1, Ldha, Dnajc3, Scn4a, Tst, Atp5f1c, Snx24, Akr7a3, Tgm2, Sod2, Marchf6, Trappc2l, Cyp2c22, Echdc1, P4hb, Ehhadh, Tmem53, Rps15, Bsg, Creg1, Stt3b, Cela1,
Prodh2, Man2c1, Pgls, Mpnd, Sult1e1, Wbp2, Tmem97, Adh1c, Asgr1, Decr1, Ssna1, Psmb9, F10, Kmt2b, Mrfap1, Popdc2, Sirt5, Hp, Copa, Yipf1, Nipsnap1, Ccl6, Ninj1, Ddc, Ssr2,
Gldc, Lhpp, Stard10, Rabep1, Ndufb8, Itih3, Pemt, Eif5, Sdf2l1, Serp1, Slc38a2, Glod5, Acad8, Pdcd2, Atp6ap2, Fmo1, Ces1c, Auh, Slc22a1, Insig2, Mvk, Fetub, Baat, Faap24, Irf2bpl,
Cyp17a1, Ak3, Cox5a, Macrod1, Slc27a2, Mpst, Pabir1, Psma1, Nlgn2
